Organism: Rattus norvegicus
Source: Enrichr library TG GATES 2020
Set type: genes differentially expressed in rat or human cells and tissues after a compound
Resource: https://toxico.nibiohn.go.jp/english/

Genes (498):
Mrps18b, Enc1, Ero1b, Perp, St6gal1, St6galnac3, Nob1, Lgals3, Cetn2, Agmat, Hspb1, Epcam, Bbs2, Zfp36l2, Hyal3, Csrp2, Clmb, LOC102550606, Gpt2, Cep15, Ahctf1, Hspd1, Dusp1, Acads, Mmd2,
Me1, Mgll, Cxcl9, Elapor1, Hmgcl, Epb41l5, Oaf, Dtx4, Nrep, Clec2d2l2, Fads2, Kif21a, Syf2, Acadsb, C11h21orf91, Hyls1, Tk1, Extl1, C5h1orf50, Dio1, Pdgfrb, Cdkl2, Papss2, Cimap1b, Atp2b2,
Olr59, Rtn4, Klf2, Hadhb, Apoa4, Cyp2d4, Ift57, Gmpr2, Suclg1, Rtn4ip1, Hlcs, Mrpl49, Ndufv3, Mcrip2, Acot2, Eef1akmt1, Abtb3, Ugt2b34, Zdhhc2, Pcdh18, Dhrs4, Adh7, Ano7, Rnf144b, Rpusd4,
Neu2, Asb5, Usp38, Ddhd1, Isg15, Ephb6, Pik3c2g, Ocln, Acad11, Cyb5b, Adh4, Hadha, Edil3, Aig1, LOC102557498, Nupr1, Abhd5, Apex1, Cyp2t1, Lpl, Cpsf6, Slc25a20, Glyatl2, Selenop, Ctps2,
Zfp467, Eci1, Cd74, Sox4, Thnsl1, Lss, Il17ra, Fstl1, Acadl, Gde1, Stab1, Acot8, Abca8a, Lima1, Ciao2b, Esr1, Anxa4, Tars2, Nap1l1, Rbp2, Chchd10, Slc6a20b, Usp18, Aldh1a1, Crot,
Metap1d, Cds1, Pkib, Kif20b, Nherf1, Sugct, Rprm, Usp2, Tmem120a, Crem, Oxsm, Amacr, Lrrc51, Agtr1a, Mrpl14, Nat8, Smarca2, Ifit3, Cdc50b, Gstm7, Dcxr, Pklr, Alox15, Tyro3, RT1-Da,
Mreg, Orc3, Fastkd2, Aco1, Ppp1r14a, Rogdi, Cry1, Eppk1, Ndufa3, Rbm47, Gpkow, Fabp3, Gale, Slc41a2, Cmya5, Slc25a45, Acot4, Tusc3, Srd5a1, Decr1, Gls2, Gramd2b, Hnrnpa1, Ubxn8, Bmf,
Rxrg, Spmip11, Rell1, St3gal1, Acot7, Ttc8, Tsc22d1, Adam22, Dact2, Tent5c, Acadvl, Slc4a4, Psma1, C8h11orf65, LOC100911946, Prelid2, Mbp, Acad10, Abhd16a, Ceacam1, Timm10b, Cxhxorf38, St3gal6, Gas6, Acot1,
Pex11a, Pdk4, Snx10, Slc22a8, Sh3glb1, Slc4a1, Dab1, Ubd, Gcdh, Gstm3, Hscb, Rnaseh2c, Atoh8, Ypel3, Apeh, Mterf2, Otub2, Crat, Pank1, LOC102546784, Cyp3a23-3a1, Slco1b2, Sbspon, Inhba, Tmem252,
Dstl1, METTL7A1, Lrp5, Timm21, Rab30, Cyp2b3, Zcchc7, LOC100912469, Cdca8, Fads1, Timcc, Cd47, Tmem37, Lrrfip1, Miox, Pde4b, Acbd4, Slc2a5, Ino80c, Sez6, Fmo1, Ech1, Gstt1, Rchy1, Slc13a4,
Pck1, Ltbp1, LOC102553917, Rhof, Hibch, Tmem106b, Prodh1, Mgat4b, Lpcat3, Pts, Sel1l, Gstt3, Nbn, Akr1c1, Acacb, Acot9, Insig2, Tnfsf13, Mrps18c, Pxdn, Ociad2, Smco4, Igfals, Adss1, Nectin3,
Acmsd, C20h6orf136, Man1a2, Acat1, Ablim3, H6pd, Tinf2, Slc46a1, Cd93, Hsdl2, Ephx2, Fdps, Aqp3, Asns, Dbi, Adra1b, Ttc32, Tnfrsf12a, Pter, Hdc, Slc25a15, Aqp7, Cbx1, Slc27a2, Sesn2,
Hsd11b1, Tmem47, Fn3k, Aldh1l2, Hao2, Ca3, Selenow, Sgcb, Irf2bp2, Mnd1, Nr3c1, Igfbp3, Anxa7, Rbbp8, Fdx2, Pfkfb1, Nif3l1, Gulo, Praf2, Plod1, Chchd6, Coq10a, Csrp1, Apobec1, Zwint,
F5, Gsta3, Cyfip2, Erg28, Aldh5a1, Zdhhc23, Nubpl, Cd46, Mlycd, Ankrd46, Pgrmc2, TIC1, Ppp1r3b, Sult1c2a, GM14744, Cxadr, Tsfm, Cpt1a, Slc38a3, Yars2, Mecr, Cpt1b, Polg, Nrtn, Lactb2,
Ugt2b34l1, Awat1, Cystm1, Slc17a4, Osgepl1, Tmem14c, Slc43a1, Ebpl, Psmd14, Pdcd4, Prkab1, Prxl2b, Mgme1, Stn1, Eci2, Ifi44, Srsf7-ps4, Eif2a, Gprc5c, Rdh5, Ccdc62, Slc22a5, Angptl2, Abhd2, Slco1a4,
Fabp7, Nat8f4, Ebna1bp2, Pmvk, Slc6a6, Krt87, Kmo, Nr1d1, Cyp1a2, Nt5e, Cyp2j4, Prcp, Aco2, Commd6, Vwa8, Cmtm8, Decr2, Htra1, Cyp2u1, Adh1c, Ephx1, Sri, Apoa5, Ass1, Acsl3,
Lyrm2, Rnf144a, Aldh1a7, Aspg, Ca1, Nsmce1, Cmtm6, Kif22, Nudt6, Tstd3, Arpp19, Slc37a4, Ugp2, Nim1k, Hmgcs2, Comtd1, Hsd17b4, Gnai3, Sulf2, Pdcl3, Ergic1, Slc25a25, Adgrg2, Igf2bp3, Dpyd,
Nnmt, Slc22a4, Immt, LOC134484068, Pex7, Sorl1, Abhd1, Cyp4a1, Bcl6b, Chrna2, Rex1bd, Ppp2r1b, Stac3, Plin5, Slc39a8, Acaa2, Mpc2, Dhrs7, G6pc2, Arhgef28, Ptprk, Cacna2d3, Cpt2, Acbd6, Cyp4a3,
Acat2, Aplnr, Vnn1, Sbk1, Icoslg, Ppcs, Pgs1, P2ry2, Slc26a1, Nr1d2, Ptprf, Rgs16, Xdh, Abcb1a, Isg20, Qpct, Trim2, Abcc3, Fbxo46, Lama5, Atf5, Gnat3, Tkfc, Slco1a6, Nipal2,
Lactb, Acot3, Cidea, Fzd4, Mlc1, Pmpcb, Acsm5, Adtrp, Dynlt3, R3hdm2, Il1r1, Ca8, Sesn1, Cyp17a1, Adig, Pmm1, Krtap1-5, Ift25, Por, Pex19, Sgf29, Ehhadh, Inhbe

Gene list: 3d BBr
